# AC-24-NX95_0.01uM

Organism: Homo sapiens
Source: Harmonizome dataset NIBR DRUG-seq U2OS MoA Box Gene Expression Profiles
Set type: drug perturbation
Association: gene-drug perturbation associations by differential expression of gene following drug perturbation
Measurement: gene expression by RNA-seq

Dose=0.01uM, (S)-blebbistatin, MYH9 gene inhibitor;MYH10 gene inhibitor targeting MYH9, MYH10 (Novartis, 5287792)

Increased expression (2):
TIMM8B RPL34

Decreased expression (3):
COL5A1, SEMA4B, GATD1

Link: https://pubchem.ncbi.nlm.nih.gov/compound/5287792
